Organism: Homo sapiens
Source: Enrichr library Drug Perturbations from GEO
Set type: genes differentially expressed after treatment with a drug or compound
Resource: http://www.ncbi.nlm.nih.gov/geo/

Up-regulated or higher (392):
ABHD3 ACADM ACADVL ACLY ACP1 ACTR2 ACYP1 ADSL AHSA1 AKR1C3 ALDH18A1 ALDH1A3 ALDH3A1 ALDH3A2 ALYREF AMZ2 ANP32A ANP32B ANXA1 ANXA2P2 ANXA5 ARCN1 ARF4 ARPC2 ARPC3
ASNS ATF4 ATP5F1A ATP5F1B ATP5MC1 ATP5MC3 ATP5MK ATP5PF ATP6V1F B2M BASP1 BSG BTBD1 BTBD3 BTF3 C19orf33 C1QBP CA2 CAT CCND1 CCNH CCT2 CCT3 CCT4 CCT5
CCT6A CCT7 CCT8 CDC20 CDIPT CDK1 CDK4 CEBPB CHCHD1 CHCHD10 CHCHD2 CHST14 CIAO2A CIAO2B CISD1 CKAP4 CKS1B CMC2 CMSS1 COPB1 COX6B1 COX6C COX7A2 COX8A CREG1
CRY1 CSK CTNNAL1 CTSV CYP1A1 CYP1B1 DCTN3 DDX21 DDX24 DDX39A DEPTOR DERA DHRS3 DHX9 DNAJB11 DNMT1 DNTTIP2 DPM1 DUSP6 EEF1B2 EEF1D EGR1 EI24 EIF1 EIF2S2
EIF3D EIF3E EIF3I EIF3M EIF4EBP1 EIF4H EIF5 EIF5A ELOC EMG1 ENOPH1 EPB41L4A-AS1 EPCAM ERFE ETFA EXOSC8 FABP5 FASN FBL FGFBP1 FIBP FOXD1 FTH1 FUNDC1 GARS1
GCLM GCSHP5 GGCT GJB2 GNL2 GNL3 GNPNAT1 GPX1 GSTO1 GSTP1 GTF3C6 H1-2 H2AZ1 H3P6 HERPUD1 HIGD1A HNRNPH1 HNRNPR HSP90AA1 HSP90AB1 HSP90B1 HSPA5 HSPA8 HSPE1 HYOU1
IARS1 IDH1 IDI1 IFRD2 ILF2 IMPA2 INTS13 IRF2BPL ISCU JTB KARS1 KCMF1 KDELR2 KIAA1191 KPNA2 KPNB1 KRT10 LAP3 LAPTM4B LDHB LOC100129361 LOC100510525 LRRC59 LSM7 LYSET
MAGEA6 MAL2 MALAT1 MAN2B1 MANF MAP2K1 MDH2 METTL5 MKNK2 MLEC MLF2 MMADHC MORF4 MRFAP1 MRPL3 MRPL42 MRPL53 MRPS23 MRPS24 MRPS7 MSMO1 MSN MSX1 MT-ND6 MT1HL1
MTHFD2 MYL12A MYL12B NAE1 NCOA4 NDUFA1 NDUFA13 NDUFAB1 NDUFS5 NEDD8 NICOL1 NME1 NOB1 NOP58 NPM1 NQO1 NRM NUCLEOLIN NUDT19 OAT ODC1 OGDHL OST4 OSTC OXA1L
P4HB PA2G4 PAICS PAPSS1 PARK7 PDIA6 PEA15 PEDS1 PEG10 PFN1 PGRMC1 PHLDA2 PIGY PIK3R3 PLK2 PNPT1 POLD2 POLR2H POP5 PPA1 PPIB PPIF PPP1CC PRDX1 PRDX4
PRELID1 PRMT1 PRPF8 PRRC1 PSMA1 PSMA3 PSMA7 PSMB3 PSMB4 PSMB5 PSMB6 PSMC6 PSMD14 PSMD3 PSMG1 PTGES3 PTMA PTMAP5 PTP4A2 PTRH2 RAB34 RACGAP1 RACK1 RAD51AP1 RAI14
RAN RARS1 RBBP8 RCN1 RFC4 RHOC RND3 RNPS1 RPL13AP6 RPL18 RPL22L1 RPL36A RPL36AL RPL5 RPL6 RPL7L1 RPL9 RPLP1 RPN2 RPS13 RPS14P3 RPS16 RPS24 RPS25 RPS26
RPS3 RPS5 RPS7 RPS8 RPS9 RSL24D1 RTRAF RUVBL1 S100A11 SAPCD2 SCP2 SEC11A SEC11C SEC61A1 SEC61B SELENOF SELENOW SEM1 SERINC3 SHMT2 SKP1 SLC1A5 SLC3A2 SLC7A11 SLC7A5
SLIRP SMG1P5 SNHG16 SNHG8 SNRPB SNRPD1 SNRPD3 SNRPF SNRPG SNU13 SPCS2P4 SPIN1 SRP14 SRP9 SRXN1 SSR1 SSR2 SSR3 STOML2 STRAP SUMO2 TAGLN2 TALDO1 TBCA TFRC
TGFA TIMM10 TIMMDC1 TIMP1 TINAGL1 TKT TMA7 TMBIM6 TMED9 TMEM123 TMEM147 TMEM14A TMEM14B TMEM14C TMPO TNNC1 TOMM20 TOMM22 TOMM5 TOMM7 TOP1 TPM4 TRAPPC8 TRMT112 TSKU
TUBB3 TUBG1 TXNDC5 TXNRD1 UBE2E3 UBE2S UQCRC2 UQCRQ VDAC1 WDR12 XPOT YIF1A YWHAB YWHAE ZC3H15 ZMAT2 ZNG1A

Down-regulated or lower (208):
ACSS2, ACTB, ACTG1, ADGRG1, ADM, AKT1, ALDOA, ANXA2, ANXA4, AP2M1, APEX1, ARL6IP1, ATP6AP1, ATP6V0E2, BEX3, BNIP3, BNIP3L, CAPNS1, CCNI, CD63, CD81, CD9, CDC42, CDH3, CDH6,
CDKN1B, COL12A1, COL18A1, COX6A1, CRIP2, CTDNEP1, DCAF6, DDOST, DDX5, DECR2, DEK, DSP, DTX2P1-UPK3BP1-PMS2P11, EEF1A1, EEF1A1P9, EEF1G, EEF2, EFNB2, EMC4, EMX2, ENO1, FAM156B, FAU, FOXJ1, FSTL1,
GAPDH, GNAS, GPI, GPX3, GPX4, H2BC5, H3-3B, HMGN2, HNRNPA1P10, HNRNPA3, HSD17B10, HSPB1, HUWE1, ID1, IFITM2, IFITM3, IGFBP2, IGFBP3, INA, ITGAV, IVNS1ABP, JAG1, JUP, KHDC1L, KHDRBS1,
KIAA1143, KIF5B, KRT18, KRT19, LAMA5, LASP1, LDHA, LOC101927151, LPCAT1, LSM1, MAL, MAP3K1, MEOX1, MICU2, MT-ATP6, MT-CO1, MT-CO2, MT-CO3, MT-ND2, MT-ND3, MT-ND4, MYL6, MYO5C, NAA38, NBPF11,
NBPF14, NBPF15, NBPF9, NDRG1, NONO, NPTN, NUAK2, OAZ1, OS9, PABPC3, PAX8, PFN2, PGAM1, PHF10, PIGS, PKM, PLS3, PPIA, PPL, PPP2R1A, PRIMA1, PSAT1, PSMC1, PTPRO, PTTG1IP,
RAB6A, RBM23, RILP, RMI2, RNASEK, RNF167, RPL12, RPL13, RPL13A, RPL19, RPL21, RPL23A, RPL27, RPL28, RPL29, RPL3, RPL30, RPL31, RPL32, RPL34, RPL35, RPL35A, RPL41, RPL7A, RPL8,
RPLP0, RPS11, RPS15, RPS15A, RPS17, RPS18, RPS19, RPS2, RPS20, RPS23, RPS28, RPS3A, RPS6, RPSA, RTL6, RTL8C, S100A10, S100A4, SEMA4B, SERINC5, SLC25A3, SLC34A2, SNAPIN, SNRPC, SNRPD2,
SORT1, SOX4, SRSF6, STARD4, STX18, TAF6, TIMM21, TMEM98, TMSB10, TPI1, TPM1, TPT1, TSPAN1, TUBA1A, TUBA1B, TUBA1C, TUBA4A, TUBB, TUBB4B, TXNIP, UBA1, UBA52, UBB, UBC, UBE2V1,
UCP2, UQCRB, VCL, VDAC2, VPS51, WDR83OS, YBX1, ZMPSTE24

Set: Bisphenol A 6623 human GSE17624 sample 2657
Study: GSE17624
